Salicylamide-1300 mg/kg in CMC-Rat-Kidney-3d
Rattus norvegicus, Enrichr library DrugMatrix

Set type: genes differentially expressed in rat or human cells and tissues after a compound
Resource: https://ntp.niehs.nih.gov/drugmatrix/

Up-regulated or higher (325):
Acsl3 Acsl4 Acsm2 Acta2 Adora3 Auh Agxt2 Aifm1 Akap4 Akr1b1 Akr7a3 Aldh3a2 Ankrd37 Anp32a Anp32e Aqp4 Araf Arhgdib Arid2 Atad1 Atp13a1 Atp5f1c Atp5mc2 Atp5mc3 Atp5pb
Atp6v0e2 Atp6v1a Atp6v1c2 Baiap2 Barhl1 Bdh2 Bpnt1 Btf3 Bzw1 C17h6orf62-ps1 C18h18orf32 C1qb Calml4 Cavin1 Cblb Ccn2 Ccs Cd63 Cdkn1a Cdkn1c Cdv3l1 Ceacam9 Ces1c Cfl1 Chmp5
Churc1 Ciapin1 Clcn1 Clcnka Cldn3 Cldn7 Cndp1 Cnn3 Coa5 Col4a5 Comt Cpeb4 Cpq Crem Cryab Cryz Csad Csrp1 Cstb Ctsh Ctsl Cxcl10 Cyb5a Cyp1a1 Dab2ip
Ddc Dek Depp1 Dgkg Dlc1 Dmgdh Dpp7 Dstn Dus1l Dusp2 Dusp7 Dync1i2 Eci3 Ednrb Eef1e1 Eif2s1 Emc3 Epcam Ephx1 Ephx2 Eps8 Esd Etf1 Ethe1 Etnk1
F3 Fbxo9 Fhl1 Fkbp5 Folr1 Furin G3bp2 Gabarap Galm Gatm Gclc Gdi2 Ghdc Glb1 Gldc Glul Glyatl2 Gnb1 Gpha2 Gpx2 Gstm1 Gsta3 Gstp1 Gstt3 Hacl1 Hadh
Herpud1 Higd2a Hmgn1 Hnrnpa1 Hopx Hprt1 Hsbp1 Hspa8 Iah1 Idh3g Ifngr1 Igfbp2 Igfbp3 Inpp5b Isyna1 Itpa Itprid2 Ivd Jade1 Kcna2 Khk Kiaa1191 Klf15 Klf9 Klk1b3
Pnp Kmo Kmt2b Krt7 Kti12 L1cam Lage3 Laptm4b Ldha Ldhb LOC120101643 LOC120102456 LOC685548 Lrpap1 Macroh2a1 Maf Maf1 Mag Mat2b Med25 Mfge8 Mgp Mgst1 Mmp11 Mrps5
Msmo1 Msrb1 Myh9 Nat8f3 Ncbp1 Ndel1 Ndrg1 Ndufa3 Nit1 Nme3 Nptxr Nr1d2 Nupr1 Olr1 P4hb Pah Palm2akap2 Papolb Pawr Pbld1 Pck1 Pdk2 Pdzk1ip1 Pecr Per1
Perp Pgap6 Pgrmc1 Phb2 Plat Pld2 Plekhb2 Pmpca Pnpla2 Popdc2 Ppcs Ppp2cb Prodh2 Prph Prxl2b Psat1 Psma2 Psma6 Psmd4 Psme3 Ptgds Pttg1ip Pxmp4 Pyroxd2 Rab29
Ranbp9 Rapgef5 Rarres2 Rbbp7 Rdh16 Rhoa Rhoc Rin2 Rita1 Rmdn3 Rnf5 Rnps1 Rps11 Rps17 Rps3a Rrp7a RT1-Da RT1-DMa RT1-DMb S100a1 S100a4 Sar1b Sat2 Sc5d Scnm1
Sdcbp Sdhd Selenof Selenop Sesn1 Shb Slc25a10 Slc25a33 Slc37a4 Slc38a2 Slc49a4 Slc4a4 Slc6a13 Slc6a18 Slc6a8 Slc7a7 Slc7a9 Slk Smad5 Smim14 Snw1 Snx5 Sod2 Spon1 Spp2
Spsb1 Sptbn1 Sptbn2 St3gal6 Stmp1 Stradb Sub1 Suclg1 Sypl1 Tacr1 Tcp1 Tfrc Timm17a Tln2 Tmbim6 Tmed10 Tmem205 Tmem252 Tmem39b Tmlhe Tnfrsf12a Tns1 Tob2 Tpm4 Tprg1l
Tpt1 Tsc22d1 Tsc22d3 Tsku Txnip Ube2f Ube2j2 Ubqln1 Ugdh UGT1A6 Upb1 Uso1 Usp2 Vamp2 Vdac3 Vps51 Wdfy1 Wdr1 Wdr83os Wls Wnk4 Xpo1 Zfp354a Zfp36

Down-regulated or lower (275):
Psmb3 Cnot10 Tmed7 Ndufa5 Atp5f1d Pts G6pc1 G0s2 Tmed4 Mesd Dis3l Pnrc1 Acy1 Uqcrc2 Dao Eif4g2 Mogs Slc25a3 Npc2 Cxcl12 Ankmy2 Thap3 Ip6k1 Fxyd2 Rbp1
Wsb2 Igfbp5 Tmem14c Prc1 Ctbp1 Slc16a1 Haao Tm9sf2 Hspa4 Echdc2 Rab17 Wdr13 Rida Ostf1 Kank1 Bmal1 Son Lrp2 Lad1 Ubl3 Timm10 Fbh1 Ranbp1 Cdhr5 Etfb
Hrg Samm50 Glod5 Hbs1l Tst Ran Tbca Mfn2 H1f0 Atp5f1a Ppp1r1b Chchd3 RGD1564906 Tmem50a Slc7a12 Cotl1 Ints14 Tubb4b Tagln2 Nek9 Ccng1 Swi5 Mgat4b Grhpr Ndufb7
Dhrs11 Slc3a1 C5h1orf210 Fahd2a Xpo7 Tubb5 Eef2 Slc22a12 Enpep Slc25a52 Acads Gtf2b Cops4 Snrnp27 Cdipt Rmnd5a Ptger3 Uqcrh Anapc5 Rpl10 Serp1 Arl8b Ppp1r1a Arpin Umod
Mrpl28 Pdia3 Ankrd13c Sult1a1 Nr0b2 Nfe2l2 Nudt4 Spop Bsg Abhd17c Rps20 Atrnl1 Pgam1 Cxxc5 Hnmt Ibsp Spp1 Zeb1 Ahcy Cisd1 Gss Lamtor2 Cops2 Espn Mavs
Akt1 Sephs2 Septin4 Fcgrt Casp2 Mgat3 Kif21a Hmgn3 Rpl12 Ehd1 Hspe1 Camk2n1 Nek7 Mpnd Fos Ptprj Arl2bp Acadm Krcc1 Atp5mc1 Zfp638 Dnpep Tceal8 Marchf6 Pcbp1
Fam20c Capn15 Rnaset2 Cycs Vdac2 C13h1orf115 Cbs Fmc1 Acaa2 Ewsr1 Rps19 Lamb1 Stmn1 Plau Atp6ap2 Gpx3 Rps15 Slc45a3 Plbd2 Aldh6a1 Ndufv2 Mrps35 Tmem134 Acadl Cyp2e1
Cyp4a8 LOC103690178 Cox7b Sostdc1 Sult1c2a Tmem256 Dpp4 Mtmr6 Mxd4 Cox5a Tmpo Adi1 Osgin1 Rpl6 Rbis Tbc1d10a Hexa Ndufa10l1 Dcxr Ybx3 Rack1 Nlgn2 Emc10 Dnaaf9 Bend5
Ezr Ivns1abp Zfp36l1 Adam10 Calm2 Nit2 Med1 Psma5 Mrpl16 Fth1 Nnt Galnt2 Cmpk1 Oplah Ltbp4 Fh Galnt11 Rpl10a Ankrd10 Pklr Pgk1 Inmt Lactb2 Slc22a1 Cdkn2c
Tceal9 Ybx1 Rab11fip3 Fmo1 Copb2 Plpbp Aadat Gbe1 Rab11a Tgoln2 Ca2 Dapk1 Vim Gclm Nme2 Nipsnap1 Pitpnb Snx6 Degs1 Bola1 Pcolce Nrep Tardbp Rtcb Nop10
Hao2 Anxa5 Odc1 Cela1 Bkgd Use1 Ndufb10 Micos10 Lamp1 Cx3cl1 Slco1a8 Clta Rpl39 Nid2 Marcks Tff3 Ndufb5 Aspa Raly Rps6 Sparc Slc25a4 Trim35 Slc39a8 Map4k3
